# Adagrasib_A-172

Organism: Homo sapiens
Source: Harmonizome dataset Tahoe Therapeutics Tahoe 100M Perturbation Atlas
Set type: drug perturbation
Association: gene-drug perturbation associations by differential expression of gene following drug perturbation
Measurement: gene expression by RNA-seq

Adagrasib perturbation in A-172 cell line (Tahoe Therapeutics)

Increased expression (100):
- AKAP12 (A-kinase anchoring protein 12)
- SPARC (secreted protein acidic and cysteine rich)
- HSP90AB1 (heat shock protein 90 alpha family class B member 1)
- KCNMA1 (potassium calcium-activated channel subfamily M alpha 1)
- AHNAK (AHNAK nucleoprotein)
- TNIP1 (TNFAIP3 interacting protein 1)
- PLAT (plasminogen activator, tissue type)
- CALR (calreticulin)
- MYH9 (myosin heavy chain 9)
- TMSB4X (thymosin beta 4 X-linked)
- SPTBN1 (spectrin beta, non-erythrocytic 1)
- UBC (ubiquitin C)
- COL3A1 (collagen type III alpha 1 chain)
- ZEB1 (zinc finger E-box binding homeobox 1)
- SERPINE1 (serpin family E member 1)
- AUTS2 (activator of transcription and developmental regulator AUTS2)
- FBN1 (fibrillin 1)
- APP (amyloid beta precursor protein)
- NFE2L1 (NFE2 like bZIP transcription factor 1)
- COL5A2 (collagen type V alpha 2 chain)
- PTMA (prothymosin alpha)
- SOD2 (superoxide dismutase 2)
- CALM2 (calmodulin 2)
- PPP1R15A (protein phosphatase 1 regulatory subunit 15A)
- AKT3 (AKT serine/threonine kinase 3)
- DST (dystonin)
- IGFN1 (immunoglobulin like and fibronectin type III domain containing 1)
- NUCKS1 (nuclear casein kinase and cyclin dependent kinase substrate 1)
- MYL6 (myosin light chain 6)
- DIRAS3 (DIRAS family GTPase 3)
- ATP13A3 (ATPase 13A3)
- NPM1 (nucleophosmin 1)
- HIVEP2 (HIVEP zinc finger 2)
- SCD (stearoyl-CoA desaturase)
- TPT1 (tumor protein, translationally-controlled 1)
- VEGFA (vascular endothelial growth factor A)
- PSD3 (pleckstrin and Sec7 domain containing 3)
- TM4SF1 (transmembrane 4 L six family member 1)
- HSP90B1 (heat shock protein 90 beta family member 1)
- ADAMTS6 (ADAM metallopeptidase with thrombospondin type 1 motif 6)
- MACF1 (microtubule actin crosslinking factor 1)
- GPC6 (glypican 6)
- MCL1 (MCL1 apoptosis regulator, BCL2 family member)
- ARL15 (ARF like GTPase 15)
- FRMD4A (FERM domain containing 4A)
- ANKRD36 (ankyrin repeat domain 36)
- SERPINE2 (serpin family E member 2)
- AHNAK2 (AHNAK nucleoprotein 2)
- TPM3 (tropomyosin 3)
- NCKAP1 (NCK associated protein 1)
- HNRNPU (heterogeneous nuclear ribonucleoprotein U)
- PDE4D (phosphodiesterase 4D)
- ARL6IP1 (ARL6 interacting reticulophagy regulator 1)
- NAV2 (neuron navigator 2)
- BNIP3L (BCL2 interacting protein 3 like)
- HUWE1 (HECT, UBA and WWE domain containing E3 ubiquitin protein ligase 1)
- KDM3A (lysine demethylase 3A)
- HNRNPA2B1 (heterogeneous nuclear ribonucleoprotein A2/B1)
- CSDE1 (cold shock domain containing E1)
- SET (SET nuclear proto-oncogene)
- CDC42BPA (CDC42 binding protein kinase alpha)
- SLC5A3 (solute carrier family 5 member 3)
- SFTPA2 (surfactant protein A2)
- FRMD5 (FERM domain containing 5)
- SEPTIN9 (septin 9)
- ZFC3H1 (zinc finger C3H1-type containing)
- GLS2 (glutaminase 2)
- CDH13 (cadherin 13)
- YWHAE (tyrosine 3-monooxygenase/tryptophan 5-monooxygenase activation protein epsilon)
- OGA (O-GlcNAcase)
- HDAC9 (histone deacetylase 9)
- AFDN (afadin, adherens junction formation factor)
- IQGAP1 (IQ motif containing GTPase activating protein 1)
- FMNL2 (formin like 2)
- YWHAQ (tyrosine 3-monooxygenase/tryptophan 5-monooxygenase activation protein theta)
- PEA15 (proliferation and apoptosis adaptor protein 15)
- HDGF (heparin binding growth factor)
- USP9X (ubiquitin specific peptidase 9 X-linked)
- GIGYF2 (GRB10 interacting GYF protein 2)
- MSN (moesin)
- DENND5A (DENN domain containing 5A)
- EIF4H (eukaryotic translation initiation factor 4H)
- LPP (LIM domain containing preferred translocation partner in lipoma)
- DSCAM (DS cell adhesion molecule)
- STEAP3 (STEAP3 metalloreductase)
- ABCA1 (ATP binding cassette subfamily A member 1)
- TOP2B (DNA topoisomerase II beta)
- CNBP (CCHC-type zinc finger nucleic acid binding protein)
- EIF3A (eukaryotic translation initiation factor 3 subunit A)
- LAMC1 (laminin subunit gamma 1)
- CLIC1 (CLIC family member 1)
- HSPA8 (heat shock protein family A (Hsp70) member 8)
- DNAJC5 (DnaJ heat shock protein family (Hsp40) member C5)
- FNIP1 (folliculin interacting protein 1)
- PGK1 (phosphoglycerate kinase 1)
- TMF1 (TATA element modulatory factor 1)
- MCFD2 (multiple coagulation factor deficiency 2, ER cargo receptor complex subunit)
- PRRC2C (proline rich coiled-coil 2C)
- GNAI3 (G protein subunit alpha i3)
- DYNC1H1 (dynein cytoplasmic 1 heavy chain 1)

Decreased expression (100):
GAPDH, IGFBP3, NDRG1, LOC112694756, PODXL, LOX, MT2A, CD44, TMSB10, DCBLD2, MARCKS, TIMP2, DLG1, HSPA5, PHLDA1, FTH1, IFITM3, RHOBTB3, PDIA3, COL5A1, RSAD2, FNDC3B, ITGA3, RPL35A, IFITM1,
ANXA2, BSG, ERO1A, RTN4, SAMD9, RUNX1, P4HB, MYOF, FN1, MAP1B, DCLK2, TRIO, EGFR, VDAC1, ITGA5, TEAD1, MEIS2, GNAS, ERRFI1, RAB7A, RNF19A, FOSL1, RIGI, HS3ST3A1, THBS2,
IFIT2, TAPBP, MYADM, PXDN, UGCG, FLNB, HLA-C, SLC39A14, POLR2A, TSC22D2, PKM, SLC38A1, RNF213, ARF1, TAGLN2, EPAS1, LGALS1, PPDPF, ACTN4, RPLP1, ZNF207, S100A10, ELL2, HLA-B, RPL28,
ITM2B, SMIM44, MB21D2, HILPDA, EGR1, RPS6KA2, MX2, ABI3BP, BMPR2, PTPN14, KPNB1, MNT, LMAN1, ARID4B, HSPB1, MEF2D, GLIS3, IKBIP, PLOD2, GLG1, ZC3HAV1, UBE2R2, DEPP1, IFIH1, UBE2B
